Set: Filgotinib_Hs 766T
Species: Homo sapiens
Database: Harmonizome dataset Tahoe Therapeutics Tahoe 100M Perturbation Atlas
Description: Filgotinib perturbation in Hs 766T cell line (Tahoe Therapeutics)
Set type: drug perturbation
Association: gene-drug perturbation associations by differential expression of gene following drug perturbation
Measurement: gene expression by RNA-seq

Increased expression (100):
- FOXO1 (forkhead box O1)
- PDLIM5 (PDZ and LIM domain 5)
- MBNL1 (muscleblind like splicing regulator 1)
- BLCAP (BLCAP apoptosis inducing factor)
- VCL (vinculin)
- TRIO (trio Rho guanine nucleotide exchange factor)
- DOCK5 (dedicator of cytokinesis 5)
- NRG1 (neuregulin 1)
- IL1RAPL1 (interleukin 1 receptor accessory protein like 1)
- MECOM (MDS1 and EVI1 complex locus)
- ITGA6 (integrin subunit alpha 6)
- AOPEP (aminopeptidase O (putative))
- DST (dystonin)
- NEK7 (NIMA related kinase 7)
- PALLD (palladin, cytoskeletal associated protein)
- MYOF (myoferlin)
- CD55 (CD55 molecule (Cromer blood group))
- ARHGAP29 (Rho GTPase activating protein 29)
- ANKRD33B (ankyrin repeat domain 33B)
- NCOA3 (nuclear receptor coactivator 3)
- RBM39 (RNA binding motif protein 39)
- FOXP1 (forkhead box P1)
- GPRC5A (G protein-coupled receptor class C group 5 member A)
- EXOC6B (exocyst complex component 6B)
- SULF1 (sulfatase 1)
- HDAC9 (histone deacetylase 9)
- FAT1 (FAT atypical cadherin 1)
- ITSN1 (intersectin 1)
- ITGBL1 (integrin subunit beta like 1)
- PRELID2 (PRELI domain containing 2)
- EPB41L1 (erythrocyte membrane protein band 4.1 like 1)
- FNDC3B (fibronectin type III domain containing 3B)
- CAPRIN2 (caprin family member 2)
- HNRNPA2B1 (heterogeneous nuclear ribonucleoprotein A2/B1)
- FLNA (filamin A)
- MYH9 (myosin heavy chain 9)
- ADAMTS16 (ADAM metallopeptidase with thrombospondin type 1 motif 16)
- AHNAK (AHNAK nucleoprotein)
- NPM1 (nucleophosmin 1)
- TSC22D1 (TSC22 domain family member 1)
- MEF2C (myocyte enhancer factor 2C)
- CDH6 (cadherin 6)
- FAM107B (family with sequence similarity 107 member B)
- PHLDB2 (pleckstrin homology like domain family B member 2)
- ASPH (aspartate beta-hydroxylase)
- GOLGB1 (golgin B1)
- HMGA2 (high mobility group AT-hook 2)
- SEMA5A (semaphorin 5A)
- TBC1D8 (TBC1 domain family member 8)
- SLC5A3 (solute carrier family 5 member 3)
- ASAP2 (ArfGAP with SH3 domain, ankyrin repeat and PH domain 2)
- NCEH1 (neutral cholesterol ester hydrolase 1)
- HSD17B2 (hydroxysteroid 17-beta dehydrogenase 2)
- AFAP1L2 (actin filament associated protein 1 like 2)
- ZNF292 (zinc finger protein 292)
- EIF4G2 (eukaryotic translation initiation factor 4 gamma 2)
- NAB1 (NGFI-A binding protein 1)
- LGR4 (leucine rich repeat containing G protein-coupled receptor 4)
- ATP1B1 (ATPase Na+/K+ transporting subunit beta 1)
- MAML2 (mastermind like transcriptional coactivator 2)
- TXNRD1 (thioredoxin reductase 1)
- SMAD3 (SMAD family member 3)
- DDAH1 (dimethylarginine dimethylaminohydrolase 1)
- LMO7 (LIM domain 7)
- NBEA (neurobeachin)
- SMYD3 (SET and MYND domain containing 3)
- METTL15 (methyltransferase 15, mitochondrial 12S rRNA N4-cytidine)
- CRIM1 (cysteine rich transmembrane BMP regulator 1)
- BCL2L1 (BCL2 like 1)
- MSN (moesin)
- SFPQ (splicing factor proline and glutamine rich)
- MPRIP (myosin phosphatase Rho interacting protein)
- TAF1D (TATA-box binding protein associated factor, RNA polymerase I subunit D)
- SOX13 (SRY-box transcription factor 13)
- GRB10 (growth factor receptor bound protein 10)
- TNS3 (tensin 3)
- FLOT1 (flotillin 1)
- LUC7L3 (LUC7 like 3 pre-mRNA splicing factor)
- RBM25 (RNA binding motif protein 25)
- MBD5 (methyl-CpG binding domain protein 5)
- CD44 (CD44 molecule (IN blood group))
- MYO10 (myosin X)
- SOX5 (SRY-box transcription factor 5)
- ALDH3A1 (aldehyde dehydrogenase 3 family member A1)
- DCBLD2 (discoidin, CUB and LCCL domain containing 2)
- PRKDC (protein kinase, DNA-activated, catalytic subunit)
- HP1BP3 (heterochromatin protein 1 binding protein 3)
- IMMP2L (inner mitochondrial membrane peptidase subunit 2)
- HUWE1 (HECT, UBA and WWE domain containing E3 ubiquitin protein ligase 1)
- TPM3 (tropomyosin 3)
- CDC42BPA (CDC42 binding protein kinase alpha)
- OSBPL3 (oxysterol binding protein like 3)
- PLEC (plectin)
- SPTAN1 (spectrin alpha, non-erythrocytic 1)
- SH3D19 (SH3 domain containing 19)
- PNISR (PNN interacting serine and arginine rich protein)
- AP1S3 (adaptor related protein complex 1 subunit sigma 3)
- PELI2 (pellino E3 ubiquitin protein ligase family member 2)
- BCAR3 (BCAR3 adaptor protein, NSP family member)
- TJP1 (tight junction protein 1)

Decreased expression (100):
B2M, NDRG1, IFITM1, GAPDH, MT2A, IFITM3, DDX60L, TIMP3, TMSB10, HLA-B, SAMD9, IFI6, TPT1, TMSB4X, RPS21, MTSS1, STAT1, STC1, IFI44L, PTMA, S100A10, IFIT3, HLA-E, EIF2AK2, IFI27,
SP100, PARP14, RIGI, IFIT2, PALM2AKAP2, IFI44, ZMYND8, IFI16, S100A9, IGF2, S100A11, FTL, NAV2, RPLP2, FLNB, RPLP1, HELZ2, RAI14, LOC112694756, H1-0, RPS19, MX1, TGM2, LAMC2, ADAR,
LY6E, TXNIP, MT1X, HLA-A, MDK, ENO1, PPDPF, S100A6, POTEF, RPS13, ZNFX1, RPS8, DSG2, SH3BGRL3, RPL12, TPM4, CSTB, IFIH1, ZC3HAV1, SAMD9L, UBC, PODXL, ERO1A, YWHAB, RPS24,
SULF2, ISG15, KISS1, ABCA1, CAP1, RPS6, MX2, RPL35A, PGK1, LDHA, MXI1, RPL37, CDCP1, CD59, ALCAM, UBA6, PMP22, COL17A1, HSPA5, KRT17, GNAS, DDX60, ABI3BP, ANXA1, IGFBP6
